Organism: Homo sapiens
Source: DSigDB
Evidence: expression signature from Connectivity Map microarrays

Down in HL60 cells (3):
- RABGAP1L (RAB GTPase activating protein 1 like)
- ATXN1 (ataxin 1)
- VPS13B (vacuolar protein sorting 13 homolog B)

Up in HL60 cells (2):
NR4A2 IER3

Down in MCF7 cells (41):
METTL1 FAM86B1 SPTLC2 NDC80 ATXN1 FAM86C1P FANCL MPHOSPH9 MCM3AP-AS1 BAG2 BORA DIP2C CCNA2 FJX1 DEPDC1 DLEU1 CENPI CENPE E2F8 LRP8 MAT2A SLC29A2 KIF14 PLK1 CENPF
ZNF239 RHOBTB3 ZNF165 MYC ATF4 ERLIN1 HJURP AMD1 FAM86FP NUP98 FAM86DP PUM3 RIOX2 TIPIN FAM86B2 TSEN2

Up in MCF7 cells (68):
- ACTA2 (actin alpha 2, smooth muscle)
- ANKRA2 (ankyrin repeat family A member 2)
- AP1S1 (adaptor related protein complex 1 subunit sigma 1)
- ATF3 (activating transcription factor 3)
- ATP1B1 (ATPase Na+/K+ transporting subunit beta 1)
- BAX (BCL2 associated X, apoptosis regulator)
- BTG2 (BTG anti-proliferation factor 2)
- C1orf56 (chromosome 1 open reading frame 56)
- CABYR (calcium binding tyrosine phosphorylation regulated)
- CCNG2 (cyclin G2)
- CDKN1A (cyclin dependent kinase inhibitor 1A)
- CSNK2A2 (casein kinase 2 alpha 2)
- CYP1A1 (cytochrome P450 family 1 subfamily A member 1)
- DDIT4 (DNA damage inducible transcript 4)
- DPYSL4 (dihydropyrimidinase like 4)
- DRAM1 (DNA damage regulated autophagy modulator 1)
- EPAS1 (endothelial PAS domain protein 1)
- EPHA2 (EPH receptor A2)
- FAS (Fas cell surface death receptor)
- FDXR (ferredoxin reductase)
- FGFR3 (fibroblast growth factor receptor 3)
- FOSL1 (FOS like 1, AP-1 transcription factor subunit)
- GADD45A (growth arrest and DNA damage inducible alpha)
- GDF15 (growth differentiation factor 15)
- GLS (glutaminase)
- GLS2 (glutaminase 2)
- GPR87 (G protein-coupled receptor 87)
- H3-3A (H3.3 histone A)
- H3-3B (H3.3 histone B)
- HIRA (histone cell cycle regulator)
- JAG1 (jagged canonical Notch ligand 1)
- JAG2 (jagged canonical Notch ligand 2)
- LIF (LIF interleukin 6 family cytokine)
- LIMK2 (LIM domain kinase 2)
- MAFB (MAF bZIP transcription factor B)
- MDM2 (MDM2 proto-oncogene)
- MIR22 (microRNA 22)
- MIR22HG (MIR22 host gene)
- MIR4738 (microRNA 4738)
- MLLT11 (MLLT11 transcription factor 7 cofactor)
- MOSPD1 (motile sperm domain containing 1)
- NHLH2 (nescient helix-loop-helix 2)
- NOTCH1 (notch receptor 1)
- PI4K2A (phosphatidylinositol 4-kinase type 2 alpha)
- PIDD1 (p53-induced death domain protein 1)
- PIK3R3 (phosphoinositide-3-kinase regulatory subunit 3)
- PMAIP1 (phorbol-12-myristate-13-acetate-induced protein 1)
- PNRC1 (proline rich nuclear receptor coactivator 1)
- PRKAB1 (protein kinase AMP-activated non-catalytic subunit beta 1)
- RALGDS (ral guanine nucleotide dissociation stimulator)
- RNF19B (ring finger protein 19B)
- SAP18 (Sin3A associated protein 18)
- SERPINB9 (serpin family B member 9)
- SESN1 (sestrin 1)
- SLC30A1 (solute carrier family 30 member 1)
- STK17A (serine/threonine kinase 17a)
- SUSD6 (sushi domain containing 6)
- SYNM (synemin)
- TAP1 (transporter 1, ATP binding cassette subfamily B member)
- TENT5A (terminal nucleotidyltransferase 5A)
- TIGAR (TP53 induced glycolysis regulatory phosphatase)
- TNFRSF10B (TNF receptor superfamily member 10b)
- TP53I3 (tumor protein p53 inducible protein 3)
- TRAF4 (TNF receptor associated factor 4)
- YPEL5 (yippee like 5)
- ZMAT3 (zinc finger matrin-type 3)
- ZNF654 (zinc finger protein 654)
- ZNF767P (zinc finger family member 767, pseudogene)

Down in PC3 cells (7):
HAS2, PHLDA1, KDM4B, PTHLH, TAF15, IGF2BP3, PLPP3

Up in PC3 cells (21):
- ANKHD1 (ankyrin repeat and KH domain containing 1)
- ANKHD1-EIF4EBP3 (ANKHD1-EIF4EBP3 readthrough)
- APOLD1 (apolipoprotein L domain containing 1)
- ATF3 (activating transcription factor 3)
- ATF5 (activating transcription factor 5)
- CEP68 (centrosomal protein 68)
- CXCL2 (C-X-C motif chemokine ligand 2)
- CYLD (CYLD lysine 63 deubiquitinase)
- DLX2 (distal-less homeobox 2)
- EIF4EBP3 (eukaryotic translation initiation factor 4E binding protein 3)
- GLS (glutaminase)
- H3-3A (H3.3 histone A)
- H3-3B (H3.3 histone B)
- ICAM1 (intercellular adhesion molecule 1)
- IFI6 (interferon alpha inducible protein 6)
- IFITM1 (interferon induced transmembrane protein 1)
- INHBA (inhibin subunit beta A)
- MIR4738 (microRNA 4738)
- NOVA1 (NOVA alternative splicing regulator 1)
- OASL (2'-5'-oligoadenylate synthetase like)
- TMEM156 (transmembrane protein 156)

Compound: hycanthone
